BRD-K98548675_-666_MCF7_24.0_h_10.0_um
Homo sapiens, Harmonizome dataset LINCS L1000 CMAP Signatures of Differentially Expressed Genes for Small Molecules

Set type: small molecule perturbation
Association: gene-small molecule associations by differential expression of gene following small molecule perturbation
Measurement: gene expression by L1000 assay

Increased expression (97):
- 1060P11.3
- ABHD4 (abhydrolase domain containing 4, N-acyl phospholipase B)
- ADM (adrenomedullin)
- AKR1B10 (aldo-keto reductase family 1 member B10)
- AKR1C1 (aldo-keto reductase family 1 member C1)
- AKR1C2 (aldo-keto reductase family 1 member C2)
- AMIGO2 (adhesion molecule with Ig like domain 2)
- AQP3 (aquaporin 3 (Gill blood group))
- ARNT2 (aryl hydrocarbon receptor nuclear translocator 2)
- BCAP31 (B cell receptor associated protein 31)
- BHLHE41 (basic helix-loop-helix family member e41)
- BIK (BCL2 interacting killer)
- BLVRB (biliverdin reductase B)
- C1orf116 (chromosome 1 open reading frame 116)
- CAPN2 (calpain 2)
- CBR3 (carbonyl reductase 3)
- CCR2 (C-C motif chemokine receptor 2)
- CD55 (CD55 molecule (Cromer blood group))
- CD9 (CD9 molecule)
- CES1 (carboxylesterase 1)
- CLPTM1 (CLPTM1 regulator of GABA type A receptor forward trafficking)
- CSRP1 (cysteine and glycine rich protein 1)
- CX3CR1 (C-X3-C motif chemokine receptor 1)
- DUSP5 (dual specificity phosphatase 5)
- ELF4 (E74 like ETS transcription factor 4)
- ELOVL1 (ELOVL fatty acid elongase 1)
- EMC3 (ER membrane protein complex subunit 3)
- EPAS1 (endothelial PAS domain protein 1)
- FGFR2 (fibroblast growth factor receptor 2)
- FTH1 (ferritin heavy chain 1)
- G6PD (glucose-6-phosphate dehydrogenase)
- GABRE (gamma-aminobutyric acid type A receptor subunit epsilon)
- GAREM1 (GRB2 associated regulator of MAPK1 subtype 1)
- GCLM (glutamate-cysteine ligase modifier subunit)
- GDF15 (growth differentiation factor 15)
- GPX2 (glutathione peroxidase 2)
- GRB7 (growth factor receptor bound protein 7)
- HMGCS1 (3-hydroxy-3-methylglutaryl-CoA synthase 1)
- HMOX1 (heme oxygenase 1)
- HOPX (HOP homeobox)
- HPSE (heparanase)
- HSPA6 (heat shock protein family A (Hsp70) member 6)
- IGKV1-5 (immunoglobulin kappa variable 1-5)
- IL13RA1 (interleukin 13 receptor subunit alpha 1)
- INAVA (innate immunity activator)
- INHBB (inhibin subunit beta B)
- IPO13 (importin 13)
- IQGAP1 (IQ motif containing GTPase activating protein 1)
- KRT17 (keratin 17)
- KRT6B (keratin 6B)
- KRT7 (keratin 7)
- LAMP2 (lysosome associated membrane protein 2)
- LRP10 (LDL receptor related protein 10)
- LYPD3 (LY6/PLAUR domain containing 3)
- ME1 (malic enzyme 1)
- MEF2C (myocyte enhancer factor 2C)
- MICAL2 (microtubule associated monooxygenase, calponin and LIM domain containing 2)
- NPAS2 (neuronal PAS domain protein 2)
- OBSL1 (obscurin like cytoskeletal adaptor 1)
- PEA15 (proliferation and apoptosis adaptor protein 15)
- PERP (p53 apoptosis effector related to PMP22)
- PLXNB2 (plexin B2)
- RAP1GAP (RAP1 GTPase activating protein)
- RIN2 (Ras and Rab interactor 2)
- S100A12 (S100 calcium binding protein A12)
- S100A7 (S100 calcium binding protein A7)
- S100A8 (S100 calcium binding protein A8)
- S100A9 (S100 calcium binding protein A9)
- SDC1 (syndecan 1)
- SDC4 (syndecan 4)
- SH3GLB1 (SH3 domain containing GRB2 like, endophilin B1)
- SLC2A5 (solute carrier family 2 member 5)
- SLC38A1 (solute carrier family 38 member 1)
- SLC6A8 (solute carrier family 6 member 8)
- SLC7A11 (solute carrier family 7 member 11)
- SLC7A5 (solute carrier family 7 member 5)
- SLC7A7 (solute carrier family 7 member 7)
- SLPI (secretory leukocyte peptidase inhibitor)
- SMAD3 (SMAD family member 3)
- SNX7 (sorting nexin 7)
- SPRR3 (small proline rich protein 3)
- SQSTM1 (sequestosome 1)
- TAX1BP3 (Tax1 binding protein 3)
- TDO2 (tryptophan 2,3-dioxygenase)
- TES (testin LIM domain protein)
- TIMP1 (TIMP metallopeptidase inhibitor 1)
- TMEM158 (transmembrane protein 158)
- TPM4 (tropomyosin 4)
- TRD (T cell receptor delta locus)
- TRDV3 (T cell receptor delta variable 3)
- TRIM16 (tripartite motif containing 16)
- TSKU (tsukushi, small leucine rich proteoglycan)
- TUBA4A (tubulin alpha 4a)
- TXNRD1 (thioredoxin reductase 1)
- VCAM1 (vascular cell adhesion molecule 1)
- VGLL1 (vestigial like family member 1)
- ZNF91 (zinc finger protein 91)

Decreased expression (69):
- ABAT (4-aminobutyrate aminotransferase)
- ADH1B (alcohol dehydrogenase 1B (class I), beta polypeptide)
- ADH5 (alcohol dehydrogenase 5 (class III), chi polypeptide)
- AGR2 (anterior gradient 2, protein disulphide isomerase family member)
- AKAP7 (A-kinase anchoring protein 7)
- ASRGL1 (asparaginase and isoaspartyl peptidase 1)
- ATP6V0E2 (ATPase H+ transporting V0 subunit e2)
- CDC25A (cell division cycle 25A)
- CDKN2C (cyclin dependent kinase inhibitor 2C)
- CFI (complement factor I)
- CXCL12 (C-X-C motif chemokine ligand 12)
- CXCL14 (C-X-C motif chemokine ligand 14)
- CXCL8 (C-X-C motif chemokine ligand 8)
- DHFR (dihydrofolate reductase)
- DLC1 (DLC1 Rho GTPase activating protein)
- DTL (denticleless E3 ubiquitin protein ligase adapter)
- ECI2 (enoyl-CoA delta isomerase 2)
- ELOVL2 (ELOVL fatty acid elongase 2)
- ELOVL6 (ELOVL fatty acid elongase 6)
- ENPP2 (ectonucleotide pyrophosphatase/phosphodiesterase 2)
- ESR1 (estrogen receptor 1)
- EVL (Enah/Vasp-like)
- FABP1 (fatty acid binding protein 1)
- FCGBP (Fc gamma binding protein)
- HADH (hydroxyacyl-CoA dehydrogenase)
- HMGB2 (high mobility group box 2)
- HOXB6 (homeobox B6)
- HOXC6 (homeobox C6)
- IFI44 (interferon induced protein 44)
- IFI44L (interferon induced protein 44 like)
- IFIT1 (interferon induced protein with tetratricopeptide repeats 1)
- IFITM1 (interferon induced transmembrane protein 1)
- IGFBP5 (insulin like growth factor binding protein 5)
- IL17RB (interleukin 17 receptor B)
- IL6ST (interleukin 6 cytokine family signal transducer)
- ISG15 (ISG15 ubiquitin like modifier)
- ISOC1 (isochorismatase domain containing 1)
- LGALS3BP (galectin 3 binding protein)
- LGR5 (leucine rich repeat containing G protein-coupled receptor 5)
- MAGED1 (MAGE family member D1)
- MAOA (monoamine oxidase A)
- MAPT (microtubule associated protein tau)
- MGP (matrix Gla protein)
- MT1E (metallothionein 1E)
- MTHFD1 (methylenetetrahydrofolate dehydrogenase, cyclohydrolase and formyltetrahydrofolate synthetase 1)
- MUC1 (mucin 1, cell surface associated)
- MXRA5 (matrix remodeling associated 5)
- MYB (MYB proto-oncogene, transcription factor)
- MYL6B (myosin light chain 6B)
- NR4A2 (nuclear receptor subfamily 4 group A member 2)
- PCGF2 (polycomb group ring finger 2)
- PCLAF (PCNA clamp associated factor)
- PDZK1 (PDZ domain containing 1)
- PLS1 (plastin 1)
- POLE2 (DNA polymerase epsilon 2, accessory subunit)
- PRKAR2B (protein kinase cAMP-dependent type II regulatory subunit beta)
- RELN (reelin)
- SEC23A (SEC23 homolog A, COPII component)
- SERPINA1 (serpin family A member 1)
- SERPINA3 (serpin family A member 3)
- SFRP1 (secreted frizzled related protein 1)
- SLC19A2 (solute carrier family 19 member 2)
- SLC4A4 (solute carrier family 4 member 4)
- SPDEF (SAM pointed domain containing ETS transcription factor)
- SRPX (sushi repeat containing protein X-linked)
- SYBU (syntabulin)
- TFF3 (trefoil factor 3)
- TMEM14B (transmembrane protein 14B)
- TSPAN6 (tetraspanin 6)
